Gene set: Asenapine
Species: Homo sapiens
Database: Enrichr library LINCS L1000 Chem Pert Consensus Sigs
Set type: genes differentially expressed after treatment with a drug or compound
Resource: https://maayanlab.cloud/sigcom-lincs/#/Download

Up-regulated or higher (247):
ABCG2, ACAT2, ACP6, ACTA2, ACTG2, AGL, AGR2, AK4, AKR1B10, AKT3, ALAD, ALDH1A1, ALDH3A1, ALDH6A1, ALOX5, ANGPT1, ANXA3, ANXA6, AQP1, AREG, ARHGEF3, ARHGEF6, ARL6IP5, ASCL1, ATP6V0E2,
BAG2, BCL2A1, BSPRY, CADPS2, CAPNS1, CCKBR, CD44, CD74, CD9, CD99, CDC42, CEACAM6, CEBPZ, CERS6, CES1, CETN2, CHI3L2, CHPT1, CLU, CNN1, COCH, COG7, COL4A5, COLGALT2, COX6B1,
CSRP1, CSRP2, CST3, CST7, CXCL8, CYP51A1, DES, DIAPH2, DKK1, DLST, DPY19L1, DSTN, DUOX2, ENC1, ENO2, ENTPD1, ERAP2, ERLIN2, ERMP1, ESD, F2R, FABP7, FAM107A, FAM171A1, FGFR3,
FLNA, FXYD5, G6PD, GALNT12, GALNT6, GATA6, GCA, GGH, GLUL, GOLGA7, GPER1, GPI, GPM6A, GPM6B, GPR37, GPX2, GSTP1, GTF2H5, HAT1, HLA-DPA1, HLA-DRA, HLF, HMGCS1, HOPX, HSPA2,
IARS2, ICA1, IGFBP2, IKBKE, IKZF1, IL2RG, ITGA8, ITGAL, ITM2A, ITPR1, KCNN4, KIF5C, KRT13, KRT5, KYNU, LAMA3, LAPTM4B, LCN2, LGALS1, LMO4, LMOD1, LRBA, LTBP1, LZTS3, MAGT1,
MAL, MAX, MEF2C, MGP, MMP12, MMP7, MMP9, MSMO1, MSRB2, MYH11, MYLK, MYO5C, NAMPT, NBEAL2, NDRG3, NEBL, NELL1, NME4, NR0B1, NR1D2, NR2F1, NRN1, ODAM, OLFM4, PARM1,
PBX1, PCP4, PCYOX1, PCYOX1L, PDE4D, PDIA3, PEX11A, PFKP, PGAM1, PHLDA1, PI3, PIK3R1, PIP5K1B, PKIG, PLBD1, PLN, PLS3, PNMA1, POLR2I, PPM1H, PRKCH, PROM1, PRPF18, PRPF4, PSMG1,
R3HDM2, RAB25, RAD23B, RANBP9, RARRES1, RBP1, RDH11, RHCG, RHOB, RNF125, RNF167, RNF43, RPN2, RPP38, S100A10, S100A7, S100A8, S100A9, SAT1, SELE, SEMA4C, SEMA4D, SERINC3, SERPINB3, SHCBP1,
SIDT1, SLC2A3, SLC35D2, SLC5A6, SLC6A14, SLC75A1, SMC2, SORD, SORL1, SOX9, SPRR3, SPRY2, SPTLC1, SRC, STEAP1, STOM, SV2A, SVIL, SYNM, SYT1, SYT11, TACSTD2, TARBP1, TBCB, TGFBR2,
TJP2, TMC5, TMEM106B, TMOD1, TMPRSS4, TNFRSF1B, TPM4, TRAPPC2, TRAPPC3, TRH, TRIM16, TSPOAP1, UBE2C, UCHL1, UGCG, VSNL1, WFDC1, WWOX, WWTR1, YME1L1, ZNF274, ZNF652

Down-regulated or lower (245):
LRRC15, ZNF638, NR3C1, FBXL14, PLK2, FABP6, APBB2, SPON1, BCAR3, NOTCH2, CXCL2, CCN2, RUFY3, CHP2, AKAP8, PIP, ZCCHC24, SLC35E2B, SHC1, FADS3, MARCKS, SCGN, GAS6, TTC39A, HSPA6,
CLC, CHST15, SCGB1D2, MN1, FADS2, ADIPOQ, MAGEA3, ADA, CD40, RRAD, HNMT, PIEZO2, SLC26A2, STUB1, DNM1L, HSPA8, CPS1, DOCK4, MYBL1, DENND1B, MZB1, SFRP4, CHST2, SULT1C2, ADCY9,
HIP1R, GAL, CGA, ANPEP, PXDN, OXA1L, STX3, CRYAB, LOX, CD36, TMT1A, CDA, PLA2G2A, CBS, MAP3K7CL, RARRES2, LUM, SEZ6L2, MUC2, ITPR3, CILP, SCUBE2, LBP, SNAI2, CRP,
INHBA, PDZK1, NME3, EGR1, GRAMD2B, SPON2, UGT2B4, FBLN2, MRPS16, FKBP11, COL3A1, ABHD3, DIPK1A, CDH6, SST, OGT, EEF1D, APOB, ASS1, CALCA, UCP2, RAI2, DYRK3, LY6E, UGT2B28,
EEF1A2, METRN, THY1, PTPRM, PUF60, LGALS4, LAMP5, VPREB3, SCG3, NOTCH2NLA, PRKAR2B, KCTD12, NVL, MYBPC2, MME, MMP11, PELI1, SPHK1, ARHGAP29, TGFBI, DPP4, CRABP1, CFB, PPP1R14B, SLC4A4,
MTCL1, SCG5, CDC20, ABCC4, FKBP4, SLC38A2, PDE10A, CD1E, KDELR3, PNN, SCGB2A2, DCLK1, LPL, PCNA, AGAP1, MAMLD1, ASRGL1, PLCL2, RET, SCGB2A1, FZD10, EXT1, CCN3, NREP, ACSL1,
ARNT2, PSMC3, RND3, AQP3, PPBP, PCOLCE, AKR1B1, PCK1, P2RY14, MAF, SGK1, FOLR1, TMEM126B, SEMA5A, CCNL1, NNMT, E2F2, MICALL1, LDOC1, MAPKAPK2, KRT23, OSBPL10, PTPRE, TAC1, FMOD,
UGT2A3, DYNC1H1, CAPN2, PTGDR, SLC43A3, SLC25A46, SLFN12, STK10, SETBP1, NUDT9, DBN1, HOXC6, TLR4, DHCR24, NRIP1, CARD10, FASN, ISLR, ORM1, SERPINB2, TYMP, AQP8, TLN1, ORC1, ST6GALNAC2,
FST, HOXC10, DNAJA3, HMG20B, KLK5, MT1G, PBX3, RTN2, CA2, SLCO3A1, CLIC5, SLC3A1, ALOX15B, MET, MT1M, LGR4, TBC1D16, AGTR1, ZNF395, UGT2B17, MFAP5, DUSP1, HSD17B2, DEGS1, DDX21,
NKTR, BICC1, PRDX2, KCNS3, REG1A, CUL4A, PPFIA1, P2RX5, CCDC86, GCG, NXN, FABP4, WDR13, MCTP2, HABP2, NADK, PDGFRL, BTBD3, CPB1, ST6GALNAC5
